Organism: Homo sapiens
Source: Harmonizome dataset NIBR DRUG-seq U2OS MoA Box Gene Expression Profiles
Set type: drug perturbation
Association: gene-drug perturbation associations by differential expression of gene following drug perturbation
Measurement: gene expression by RNA-seq

Increased expression (11):
- SPCS1 (signal peptidase complex subunit 1)
- NME1 (NME/NM23 nucleoside diphosphate kinase 1)
- RPL31 (ribosomal protein L31)
- CDC20 (cell division cycle 20)
- MCM5 (minichromosome maintenance complex component 5)
- RPLP2 (ribosomal protein lateral stalk subunit P2)
- RRP7A (ribosomal RNA processing 7 homolog A)
- RPS28 (ribosomal protein S28)
- RBM3 (RNA binding motif protein 3)
- MYH6 (myosin heavy chain 6)
- CCNI (cyclin I)

Set: AD-18-VX25_0.1uM
Dose=0.1uM, Arecoline, Muscarinic Receptor Agonists;Potassium Channel Subfamily K Member 18 (TRESK KCNK18) Blockers targeting CHRM1, CHRM2, CHRM3, CHRM4, CHRM5, KCNK18 (Novartis, 2230)
Link: https://pubchem.ncbi.nlm.nih.gov/compound/2230
